Vegas ttt os bh additive, PMC6542042 (Table3)
Homo sapiens, Enrichr library Table Mining of CRISPR Studies

Study: PMC6542042
Set type: hits from tables of published CRISPR screens

Genes (28):
IFT38, PARP6, WDR35, RAD51AP2, DRD3, SEC24D, GALNT11, TENM4, ZCCHC7, SIK1, EPYC, RIPK3, BNIPL, ACO1, GAMT, DCP1B, NIFK, ABCA7, AURKAIP1, TTLL12, TTC32, MIR548AA1, GTPBP1, KARS1, PEX26,
AARS1, TSPO, MIR548D1
